# KIF2A

Organism: Homo sapiens
Source: CM4AI KOLF21J CRISPRi Gene Perturbation Atlas, Harmonizome

Up-regulated genes (286):
PGBDF, DIABLO, ADAMTS16, PON3, CCDC66, PADI2, FLRT3, RBM24, PTGFR, AP1B1, PTGS1, GPR83, CLRN1, MAG, ELMO3, C5orf46, SSC5D, OR5H2, UBQLNL, OPN1SW, CFB, SLC16A6, CLDN5, NANOS3, KCTD18,
HMGA2, DNASE1L2, TUBB8, ST18, SIAH3, CRYBB3, APLNR, GLYAT, ARHGAP4, MAP10, CALCOCO2, PHF23, SPINK14, ZSCAN4, SOX14, SLC22A23, RGPD4, TAPBPL, DBN1, HTR3E, LRRN4, USP43, BRICD5, THSD8, F2R,
ZNF648, TRPM2, C1S, NOTO, LAD1, SLC49A3, GRIN1, GPR12, TF, ART1, GOLGA8N, C5orf58, TMSB15C, FAM90A12, GZMM, PRR15L, FHL5, PEAK1, ATOH1, NOB1, P2RX2, CCDC134, OVOL1, BEND3, TENT5C,
CDC42SE2, SMIM34, FGFR1OP2, EMP1, ZPBP, AGXT2, RAPSN, GPR146, INHA, MAMLD1, CTDP1, ESX1, SLC35F2, NCK1, SLC25A45, CALCA, SYCP1, TULP2, GOLGA8H, CNTN6, DDX60L, SPINT4, DNAJC4, OR2A1, PSCA,
SAA1, OR56A3, GOLGB1, RAPGEF3, ARMCX1, DYNLL2, IQCM, TMEM236, ARHGAP20, ALDH7A1, ADO, LRRN1, CELA2A, ZC3H12D, CLIP1, KRT80, SLC22A14, CNIH1, ACTN2, CCN5, PSD2, MLANA, DUXA, NPR3, PCGF1,
IL6, DNM1, PDE8B, CD5, ZEB2, MLIP, ACOX2, MBLAC1, ADAM8, VPREB3, SCIN, IGIP, C1orf141, GPR35, HSPB9, TRAF3IP3, MYO1G, LRRK2, C7orf57, GLIPR1L2, BEAN1, PNMA8B, TLDC2, TIGD6, MARCHF5,
APOC2, GNB4, ICAM4, NPFF, ATP23, JSRP1, BRMS1, XKR5, DRC12, NFIX, GTF2IRD1, TMED9, ZNF703, CFAP184, TSSK6, TBXT, CLEC14A, SLC24A4, UCP3, SLC39A4, PCDHGA9, MYO16, CLDN34, FASTKD4, RLN1,
FAM240A, FCMR, TSG101, ZMYND8, GDPGP1, ERVV-1, FTSJ1, OPRL1, GJD2, ALDOB, MYOCOS, FMO1, SIM2, DQX1, TSSK3, SLC37A2, BHLHE40, ROBO2, TMX2, ADGRG1, CRB3, SPTBN2, USP50, PIK3R6, IL11,
ARL13A, LRRC43, SPATA31H1, CARD18, DDX55, SRP14, TMEM217, C11orf16, SRSF7, SUPT20HL1, FAM229A, CCNP, GGACT, C8orf74, ARMH2, PDF, KLHL3, GDF6, PLEKHB2, FCER1G, HBA1, ALDH1A2, ADGRE5, NAT14, TIMM23,
MYMK, RGS4, ZNF671, PPARGC1A, SLC22A8, GRK7, TMEM204, ARID4A, THUMPD2, LPAR5, OR56A5, BMX, CD8B2, DNM1L, CLEC18B, GBA3, TTC9C, A1CF, LPAR6, TLR6, WNT7B, NLRC4, MC1R, SBSN, BLNK,
SREK1IP1, MUC5B, EGFLAM, RFESD, LOC124902436, SEL1L2, CIST1, SP7, GOLGA6C, CD160, MUC16, GREM1, PIK3IP1, CFAP54, UNC45B, ACTL10, WSB1, PROZ, FAM187B, INSRR, ZC2HC1A, STPG3, LTB4R2, LAMP5, MYBPC1,
HSD17B8, PJA1, MAGEF1, ERCC8, GMFG, EMILIN1, NXPH4, KLF4, MEIS1, NAA11, BTNL9
